Silenced gene: SFXN4
Species: Homo sapiens
Database: CM4AI KOLF21J CRISPRi Gene Perturbation Atlas, Harmonizome

Up-regulated genes (215):
SERPINB2 TMEM213 SLC10A5 TTC36 GALNT5 CHRDL2 DAPL1 LRRC14B UROC1 AGBL1 C3AR1 ZBTB9 KCNS2 C6orf62 LPAR5 MNX1 TAS2R30 NOBOX SEL1L2 TREX2 SMCO3 PCDHB11 GUCA1B TMEM269 SLC22A8
PLA2G5 RIMBP2 ANO3 OPRM1 KRT80 GIN1 TMEM72 C11orf91 RNF24 KISS1 RTN4RL1 SPDEF TMEM86B KCNE1 ZNF593OS KIT NR4A3 HPX RTF2 SPMAP1 SLC26A1 OIT3 ZNF701 ZC3H11C FRMD7
LRP8 ALOX5AP OR52N4 VWA1 LAMTOR4 OTUD6A VSIR CFB SLC22A9 PLGLB2 TEX48 CIAO3 FNDC5 CCDC166 OR52E6 ANKK1 TBXA2R PCDHGA4 CLDN5 LHX2 HTR3C SLC2A2 ALX1 OR2AJ1 SMIM22
MISP3 ZNF771 IMPG2 RAB7B IFNE STX11 SERPINA5 MGAM ACTC1 ZNF705B RDH16 PAX3 USP11 BIN2 ERBB3 MR1 PSORS1C2 ADTRP COMP VWA7 BNIP1 MOBP SLC37A2 GNRH2 MRC1
TMIGD2 CHRM4 LGALS14 OR13A1 DHX40 PLSCR2 ANO4 C1QL2 TENT4B EEPD1 PAX6 GNAT2 CNFN TEKT1 ZPBP FIGNL2 YES1 OR6N1 ANKRD2 TAF1L KRT17 PRAP1 GOLGA8R CNTNAP1 DENND1A
MGAT4A LRRC63 DLX2 FGFBP1 DNAJC1 C18orf63 GPR50 CEP295NL CRYGN OTOF ANGPTL5 CLDN14 UPP2 CDHR2 GATA3 ERMN MAP1LC3C PTP4A1 WDR87 RASSF10 FAM86B2 GOLGA6B DDX53 ATOH8 AATF
INPP4B SH2D6 CFP COQ10A LIPK EIF2S3B CSAG3 GJA5 RPS9 TEKTL1 UBE2L5 MS4A4E MIA SLC16A7 TEX53 IL22RA1 GPR142 GRP SDC2 ERMP1 CTRC EPGN OGN KRT86 WNT7A
SLC45A2 TXNDC8 QNG1 SP100 SAMD11 BHLHE41 BLMH RSRC2 KLHL1 TMPRSS6 IL31RA FBN1 RRAD POLK CCL5 GJD2 RGPD3 LNP1 LIPH TBATA F7 SPEM2 ANKRD63 CSF3R RORB
ZNF648 SLC11A1 CNGB1 LILRB4 POF1B DNAAF6 TMIGD3 COXFA4L3 TGM7 BOLA2 LRCOL1 CSNK2B RFX2 P2RX6 ODAPH
